Set: Rbl1 Deficiency mouse GSE9567 sample 633
Species: Mus musculus
Database: Enrichr library Gene Perturbations from GEO
Study: GSE9567
Set type: genes differentially expressed after knockdown, knockout, mutation or overexpression of the named gene
Resource: http://www.ncbi.nlm.nih.gov/geo/

Up-regulated or higher (120):
Acd, Adgrb1, Ahsg, Aldh3b1, Angptl8, Ap1m1, Atp6v1g2, Atrn, Bcat2, Bmp15, Cav1, Ccdc70, Ccrl2, Cd46, Cd74, Cd8b1, Cdh22, Cenpv, Chad, Clcn2, Coq8b, Cpa1, Cpne2, Crlf2, Crtac1,
Cts6, Cuzd1, Ddc, Ddx19a, Defa31, Dgkq, Diablo, Dkk1, Dmbx1, Dnajb8, Dnm3, Efna4, Egr3, Erh, Esr2, Fcamr, Fgd2, Fgfr2, Fitm1, Foxf1, Fut4, Gab2, Galns, Gfpt2, Gm5643,
Gm8225, Gnpda1, H2-DMa, Hoxa7, Hoxa9, Hoxc4, Hpgds, Ifnab, Il18rap, Il1a, Il5, Irf2bp1, Itgal, Izumo1r, Kcnc4, Kcnj4, Kcnk10, Kcnq5, Laptm4a, Lclat1, Ltbp4, Mbd3l1, Mccc2, Mcpt-ps1, Med6,
Myl10, Ncf4, Nle1, Npffr2, Nprl3, Or10j5, Osr2, P2rx7, Pdcd1lg2, Pde6b, Pfn1, Pikfyve, Pira1, Pla2g2a, Plekhj1, Pomt1, Ppp1r1a, Prdm9, Prop1, Prrc2a, Cap1, Psmb8, Rac2, Rbfox3, Rchy1,
Rexo1, Rfx1, Rmp24, Serpina10, Shh, Slc29a1, Slc29a2, Sox18, Spink4, Spryd4, St3gal1, Syt13, Tcea2, Tcf15, Try5, Tulp1, Txndc5, Vpreb3, Wdr62, Zfp626

Down-regulated or lower (480):
2700079J08Rik, 3830403N18Rik, 3930401B19Rik, AA408650, Abca8a, Abcc9, Abi3bp, Ablim1, Abracl, Acacb, Acan, Ace2, Acsl5, Actr6, Acvr2b, Adam9, AF067063, AI646383, Aldh3a1, Ambra1, Ankrd13a, Ankrd33b, Ap2s1, Apod, Apoe,
Appl2, Areg, Arfgef1, Arhgap20, Arid2, Arl6, Armc5, Armh4, Bnc1, Atf1, Atp12a, Atp6ap2, Atp6v0e, B3gnt8, Bach1, Bambi, Bbox1, BC001981, BC017643, BC094435, Bex1, Bicc1, Bin3, Bmp2, Borcs7,
Brd1, Bud31, C2cd2, C80360, Ca2, Caap1, Cacna2d3, Cadm4, Capg, Casp8ap2, Cc2d1a, Ccdc137, Ccl27al, Ccl27b, Ccn2, Ccser2, Ccz1, Cd163, Cd34, Cdh1, Cdk8, Cdkl2, Cetn3, Chac1, Chchd1,
Chd7, Chrna1, Cldn8, Clint1, Clu, Cnih4, Cnmd, Cnot1, Coch, Col11a1, Commd7, Cox7a2, Cpeb2, Crebbp, Crlf1, Crot, Cryba4, Crym, Cst6, Cstb, Ctdp1, Ctnnd2, Ctsl, Ctu1, Cul1,
Cyfip1, Cylc1, Cyp1a1, Cyp2d22, Dbndd2, Dbr1, Dcaf13, Dcaf4, Ddrgk1, Ddx3y, Dennd11, Dennd2b, Dennd5a, Diaph3, Dkk2, Dop1b, Dstn, Dusp6, Dync1h1, Ecrg4, Edem3, Edn1, Eea1, Efcab7, Efemp1,
Egr1, Egr2, Ehd4, Eif2s3y, Eif4enif1, Elf1, Elp5, Emilin3, Epyc, Erap1, Ermp1, Exosc9, Fam13b, Fastkd2, Fbp1, Fdx1, Fhdc1, Foxc1, Foxn2, Foxq1, Fuom, Furin, Fyn, Gars1, Gclc,
Ggact, Gjb2, Gm12669, Gm13363, Gm2897, Gm3150, Gm3373, Gnb4, Gnmt, Golt1b, Gpc4, Gpd2, Gpm6b, Gpn2, Gpr37, Gprc5d, Grhl1, Gsdma, Gss, H6pd, Hace1, Helz, Hexb, Hey2, Hivep1,
Hk2, Homer2, Hook2, Hoxc13, Hoxd10, Hycc2, Iffo2, Ifi205, Ift70b, Il18, Ints9, Irf6, Irs2, Irx3, Jdp2, Jmjd1c, Junb, Jund, Kbtbd2, Kdm2b, Kera, Khdrbs3, Kif12, Klc3, Klf10,
Klhl2, Krt23, Krt31, Krt32, Krt33a, Krt34, Krt35, Krt36, Krt81, Krt82, Krt86, Krtap1-5, Krtap13-1, Krtap14, Krtap15-1, Krtap16-1, Krtap19-3, Krtap19-4, Krtap19-5, Krtap9-3, Lama2, Larp1, Larp4b, Lgals3, Lhx8,
Limd1, Lmo7, LOC100041885, LOC100504952, LOC100505088, LOC381765, Lratd1, Lrp1, Lsm14b, Ly6g6d, Mab21l2, Mal2, Map3k1, Map3k12, Map4k3, Marchf6, Marchf7, Marveld2, Mbd4, Mfsd6, Mgp, Mindy1, Mki67, Mkrn3, Mob4,
Mpz, Mrpl30, Mrpl47, Mrps15, Msx2, Mt4, Mycbp2, Myf5, Myh14, Myo1d, Myo5a, Myo9b, N4bp1, Naa20, Naa30, Nab2, Naf1, Nanog, Nckap1, Ncor1, Nfe2l2, Nfxl1, Nhsl2, Nipbl, Nipsnap2,
Nop10, Npy, Nr2f1, Nrp1, Nsmaf, Nucb2, Nuf2, Ocln, Ofd1, Osbpl11, Osr1, Otud7b, Pacsin2, Padi3, Pald1, Pam16, Pank1, Pappa, Parp8, Pawr, Pcdhb20, Pdcd10, Pde4b, Pdpn, Peli1,
Pet100, Pigf, Pgr, Phf20l1, Phlpp1, Pink1, Pinlyp, Pitrm1, Plekhf1, Ccn3, Ppig, Pkd1, Pkd2, Prkdc, Procr, Pros1, Prr13, Prss35, Psg28, Psme1, Psmg2, Psors1c2, Ptprb, Ptx3, Pmp22,
Rab25, Rab29, Ranbp2, Rbl1, Rbm15, Rbm7, Rbmxl1, Rdh13, Pan2, Rell1, Reln, Reps1, Rexo2, Rhoj, Rhou, Rhpn2, Ripk4, Rnf103, Rnf145, Rnf149, Rnf225, Rnpc3, Rp9, Rpgr, Rpl39l,
Rps27rt, Rtkn, Rufy1, S100a14, S100a3, S100a6, Sacm1l, Samd4, Samd8, Sash1, Scap, Scel, Sec11c, Selenop, Sephs2, Serpine2, Sertad1, Sgf29, Shcbp1, Siah1b, Sidt2, Sil1, Sipa1l2, Skil, Slc15a1,
Slc26a2, Slc27a4, Slc30a4, Slc30a6, Slc33a1, Slc33a2, Slc44a1, Slc5a8, Slc66a1, Slx9, Smad4, Smim26, Smpdl3a, Snhg6, Snord47, Snrpe, Snx14, Snx16, Sos2, Sowahc, Sox2, Spint1, Spock3, Mucl2, St14,
Stard10, Stx19, STXBP3A, Sun2, Supt4b, Supt6, Sycp3, Syne2, Tamm41, Tasp1, Tbc1d8b, Tceal9, Tchh, Tek, Tenm3, Tex18, Tfam, Thbs4, Tjp1, Tjp2, Tmbim1, Tmem131, Tmem192, Tmem71, Tnfaip6,
Tnmd, Tob1, Tprg1l, Trappc10, Trim59, Trip11, Trmt10c, Tshz1, Ttk, Tuba1c, Tusc3, Ube2e2, Ube2g1, Ube2r2, Ubr3, Ubr4, Ubr5, Ucp1, Upf2, Usp53, Uxt, Vegfc, Vipr1, Vmn1r53, Vnn1,
Vps33b, Vps4b, Wdr82, Wnt5a, Wsb1, Xlr4c, Xpnpep1, Yeats4, Ypel5, Zbtb22, Zbtb35, Zc3h18, Zcchc10, Zfhx3, Zfp160, Zfp213, Zfp239, Zfp277, Zfp30, Zfp322a, Zfp33b, Zfp36l1, Zfp526, Zfp617, Zfp65,
Zfp810, Zmym5, Zmynd8, Zrsr2-ps1, Zyg11b
